AF-00-QK19_0.01uM
Homo sapiens, Harmonizome dataset NIBR DRUG-seq U2OS MoA Box Gene Expression Profiles

Dose=0.01uM, 1-methyl-3-[(Z)-(4-oxo-3-prop-2-enyl-1,3-thiazolidin-2-ylidene)amino]thiourea, Apoptosis Inducers targeting RORA (Novartis, 5487510)

Link: https://pubchem.ncbi.nlm.nih.gov/compound/5487510
Set type: drug perturbation
Association: gene-drug perturbation associations by differential expression of gene following drug perturbation
Measurement: gene expression by RNA-seq

Increased expression (8):
MYL6, CDC20, GNG5, LGALS3BP, S100A2, CD59, MRPS21, RPL28

Decreased expression (70):
WBP1L, RPL32, JMJD6, PGK1, ZNF410, UFC1, MRPL32, CDKN3, GATAD1, RPS17, RPL11, YIPF5, MECP2, DCUN1D5, DHRS2, ERC2, ETFA, JPT1, PSMF1, TAF13, UQCRH, DNMBP, MTURN, CHCHD5, RPS12,
B4GALT1, SMIM44, SEC13, TMSB10, EID1, ATG10, NDUFAF2, ARHGEF2, CCDC9B, NPEPPS, OLA1, CHST14, UNG, KLHDC4, SOD2, PRIM2, ARMC7, RPL37, CMTM8, SRSF2, SVBP, SREK1, COA4, TPI1, IGBP1,
TPM1, LRP10, PRR5, STARD7, DUSP12, TENT4A, FOXK1, SLC25A3, CKS2, TPGS2, RAN, PDS5A, KIF20B, GLG1, THOC7, STX2, USP32, PLEKHA8, RAB5IF, RPS10
